Organism: Homo sapiens
Source: Enrichr library LINCS L1000 Chem Pert Consensus Sigs
Set type: genes differentially expressed after treatment with a drug or compound
Resource: https://maayanlab.cloud/sigcom-lincs/#/Download

Up-regulated or higher (245):
ACBD3, ACKR3, ADAR, ADH1B, AEBP1, AGR2, AGTR1, AICDA, AK4, AKIRIN1, ANKRD11, ANO1, AOC3, APBB2, ARIH1, ASCL1, ATF3, ATP2A3, ATP8B1, BARD1, BMP2, BMP4, BPGM, BPHL, BST2,
BTG3, CA2, CADM1, CALCA, CASP2, CAST, CCND2, CCNF, CD81, CD9, CDC20, CDCA4, CDO1, CDR2, CEACAM1, CEACAM5, CEACAM6, CEACAM7, CFH, CHD1L, CHEK1, CKB, CLC, COCH, COL10A1,
COL4A5, COL5A2, COL9A2, CPB2, CRABP1, CRK, CYTL1, DAAM1, DESI2, DHFR, DKK3, DNAJC15, DPYSL2, DPYSL3, DTX4, DUSP11, DYNC1H1, EAF2, EIF1AY, EIF2AK3, EIF2S3, EIF5A, ELANE, ENO2, ERAP1,
ERG, FABP1, FABP5, FAH, FBXL12, FBXO5, FEZ1, FGB, FGFR1, FGG, FKBP11, FOXA2, FOXO1, GAL, GAS2, GMPR, GPC4, GPX7, GREM1, GSPT2, GSTO1, GTF3A, HACD3, HAUS2, HBB,
HBD, HEBP2, HEPH, HILPDA, HMBOX1, HMG20B, HMGN5, HNRNPA3, HNRNPL, HSD11B1, HSP90AA1, HSP90B1, HSPA13, IFI27, IFI44L, IFI6, IFIH1, IFIT1, IFIT2, IFIT3, IGFBP5, IKZF1, INA, INSR, IRF4,
ISG15, ISG20, ITGB1BP1, ITM2C, IVNS1ABP, JAM3, KIF13B, KLF13, L1TD1, LAGE3, LAPTM5, LBH, LBP, LEFTY1, LIAS, LRRFIP1, MAFG, MKI67, MMP10, MMP12, MNT, MPDZ, MPHOSPH8, MTERF3, MUC5B,
MX1, MYB, MYH10, MYH11, MYO1D, MZB1, NDNF, NEBL, NEDD9, NPRL2, NR2F6, NRN1, NT5E, NVL, OAS1, OAS2, OAS3, ORC1, ORM1, PBX3, PCDH9, PCOLCE2, PDE10A, PDGFA, PER2,
PHACTR4, PIP5K1B, PLA1A, PLEKHM1, PNMA8A, POU2AF1, PRG2, PROM1, PUF60, PWP1, QRSL1, RAB20, RAB4A, RAPGEF5, RBM34, RGS3, RIPK2, RNF128, RPS4Y1, RSAD2, RUFY2, RWDD1, SCGB1A1, SCUBE2, SELE,
SERPINB9, SFRP4, SH3BGRL, SH3TC1, SHB, SLC12A2, SLC27A3, SNX11, SORL1, SP110, SPARC, SPARCL1, SPINK1, SPRY2, SPTBN1, SRPX2, SSH1, SSR3, STEAP3, STK26, SYT1, TACC1, TBCA, TENT4A, TFF3,
TNFRSF17, TOX3, TPD52, TSPAN13, TSPAN8, TUBB2B, TYRP1, UCHL1, UGT2B15, UGT2B17, UGT2B4, VPREB1, VPS72, WBP4, XAF1, ZBTB35, ZNF160, ZNF232, ZNF281, ZNF721

Down-regulated or lower (245):
TFPI2, COTL1, G6PD, BASP1, PXDC1, TUFT1, IL32, EMX2, CA11, PI3, TNFRSF11B, RNF167, TMT1A, UQCR10, PISD, XYLT1, GRB2, SPRR1A, DKK1, SPRR1B, CD4, SERPINA1, TBC1D4, SPTSSA, DEFB4A,
POLG2, GRAMD2B, RBKS, SLCO4C1, TBC1D9, AKR1B1, KLK5, WWC1, PRAME, AP1S1, AKR1B10, ATP6V0E2, S100A10, RAD23B, SGK1, DCK, RPS6KA4, IGFBP4, PRPF4, PIGB, PRNP, MGAM, BCL6, LGALS2, S100A7,
AP2S1, TOX, KCNK10, SF3B3, MMP7, PRKCA, ACO2, CAPZA2, FKBP1A, SLC22A5, HOXC6, KCNJ16, DSG3, IFRD2, HMOX1, NOTCH2, QPCT, M6PR, PDLIM2, KRT17, JPT1, NHERF1, PKP1, DRC9, TSPO,
RAB5C, VPS28, GJA1, CLEC7A, WBP2, LTF, C3, PLXNB2, NUP85, CARHSP1, ATP6V1D, ADARB1, AKR7A2, NPTX1, MAPK1, CDR2L, TGFBI, ADCY7, HSPB1, MAMLD1, ANXA2, KYNU, MARCKSL1, AHNAK, TAF15,
GGA3, NPR3, NMU, CCL19, SERPINB7, LRP2, F3, SERPINE2, CHI3L2, STOM, IKBKE, SERPINB2, KRT16, SMPDL3A, ALDH2, SCD5, CYBRD1, FYB1, MAP7, HNRNPA0, PDK4, LTBR, CD7, TACSTD2, HCK,
DSP, MXRA7, ADAMTS1, SLC16A4, ERBB2, DLGAP4, TOB2, EDNRB, PTX3, ID4, SEL1L3, IMPA2, DAB2, AKR1C3, MAFB, CPS1, CRYAB, ACE2, ZDHHC4, CSTA, COPS7A, NEU1, SFRP1, COLEC12, CXCL8,
LPAR6, GATM, CENPT, NQO1, NNMT, MRPS7, TLR4, MAP4K4, TM4SF1, FPR1, YAP1, NDFIP1, MICALL1, GATAD2A, CCNG2, RNH1, KRT18, TCN1, ID1, CRISPLD2, CDC42EP4, MLF2, COL6A3, GASK1B, NUPR1,
DHRS2, SLC3A1, P3H2, LCN2, BAX, STC2, HLA-DQA1, AHR, REG1A, KRT5, SH3GL2, KRT6A, TNNT1, WNT5A, SERPINA3, CEMIP, CFB, MAF, FMO1, SPATA20, CITED2, GNG10, KCNJ15, AQP3, CST3,
SOX9, RARRES1, RNASE6, SPRR2B, MDFIC, CTSB, IFITM3, NRP1, S100A2, CFI, PREPL, IFITM2, SLC4A4, KLK7, TFPI, ATP2B4, FCER1A, HEBP1, CDS1, HSPA1A, CD3D, KRT6B, GRIA2, LILRA4, GRWD1,
CX3CR1, TRHDE, NBL1, MET, KLF10, SFN, VNN1, KRT14, ANPEP, ITPA, PEA15, DLD, ACP2, GLRB, PDZK1IP1, VPS4A, SERPINF1, CDKN2C, DPYD, BBOX1

Gene set: ML-213
